LJP006 HCC515 24H-OSI-027-1.11
Homo sapiens, Enrichr library LINCS L1000 Chem Pert

Set type: genes differentially expressed after treatment with a drug or compound
Resource: https://clue.io/

Up-regulated or higher (55):
IGHD, EMP1, CLU, CDKN2A, KCNN4, NTRK2, AGTR1, KRT20, CCN2, ABCC3, KLF2, ETV1, FNDC3B, PTX3, CRIP1, TGFBR2, ADIRF, SNHG32, CCL5, PTPRO, IL7R, TCF7, MTSS1, ABHD2, PF4,
CAVIN2, NEAT1, CAMLG, RSRP1, ITGBL1, KLF6, CXADR, TMEM100, PPBP, SH2D1A, SYT1, ZNF91, OASL, H2AC6, LOC339290, TSC22D3, ISG20, NFIB, FYB1, TXNIP, CYP1B1, EIF4B, MAL, CD52, DCLK1,
CIAO3, H2BC5, PIK3IP1, CD9, CXCL5

Down-regulated or lower (23):
CENPU MB DLK1 PBX1 PPP1R1A IGFBP3 NPY1R NLRP2 PFKFB3 ZBTB18 ARG2 ATP6V1D COL5A1 TNS1 AK4 MEF2C MYBL2 PIN1 PKM CADM1 INPP4B TFRC ZFP36L1
